BRD-K34228325
Homo sapiens, Harmonizome dataset LINCS L1000 CMAP Chemical Perturbation Consensus Signatures

Set type: small molecule perturbation
Association: gene-small molecule associations by differential expression of gene following small molecule perturbation
Measurement: gene expression by L1000 assay

Increased expression (193):
HOMER1, LZTFL1, RPIA, PIK3IP1, SULT1A1, MAPK8IP3, ADAM22, TSN, SULT1A2, UTP14A, ATG4B, MSX1, CRY1, BPGM, MAGI2, KPNA6, CCDC15, ARMCX6, COQ7, SETMAR, TNMD, GGA2, SPRING1, CRTAM, CD3E,
SCARB2, PPP1R2, TRMT2B, PLBD1, POGLUT2, DERL2, GCFC2, PLP2, HGSNAT, PLOD2, IGF2BP3, E2F6, ZNF12, HCCS, MAP3K7, ERCC3, XPNPEP3, LOC155060, ELSPBP1, ICA1, ASB8, CLN8, NOVA1, TXNRD3, NPTX1,
TPST2, NTRK2, DCP1A, ECT2, ZNF248, ZNF136, NRN1, STK32B, SSX1, DNTTIP2, CERT1, PSD3, PYHIN1, BACE2, STK39, CD247, CACNG1, RNFT2, USP36, TNFSF13, CEACAM7, PHF8, SUB1, CAMP, GAD1,
PRDM2, MLX, CPED1, LAMA1, HAT1, SIRPG, COPS3, GPC3, CA8, GPATCH1, ANKRD49, VEGFA, CENPT, ZMYM1, PIK3C3, C1orf21, COX7A1, TTI2, SETX, MCUR1, CISD1, NCAM1, AIRIM, KRT38, CD9,
SMC6, SDC2, OXCT1, RAB26, SRSF6, RAB6B, EIF2AK3, FERMT2, KBTBD2, UAP1, SLC26A10P, STX12, SMARCA1, ADAT1, KIF5C, TCN2, APOBEC1, HIP1R, ACKR5, DKFZP586I1420, CD3D, PCGF2, TAX1BP1, TRAF5, KCTD13,
RAB11A, ITK, CROCCP2, SRPRB, KLHL23, NDRG2, RALGDS, SERTAD3, KAZALD1, FAT1, GALNT12, POLR2C, GSTM3, DPY19L1P1, PCOLCE2, CXCR3, MIOS, NIP7, SYNJ2BP, TOMM70, RIPK1, MTHFD2, BCOR, ABHD10, RASA2,
BMX, PRMT8, DDR2, EDNRA, UBQLN2, LRP5L, RBM28, ATP6V0A4, KAT6A, MAPK10, RLIG1, FGF2, SRRD, PHYH, NDUFB2, NAV2, SPHK1, STAG3L4, SNX13, FAM204A, PPFIBP2, CLDN4, CD209, ZKSCAN8, CIAO3,
PDE1A, ZNF484, TERF2, TMEM106C, USP47, KAZN, STX2, INTS15, AGRP, AIMP1, NUP42, OLFM4, RNF125, STK26, CERK, DDX18, CCDC93, PROX1

Decreased expression (219):
PNOC, SLAMF7, FHOD3, SLC19A4P, ALAD, RALB, SLC13A4, ENTREP2, BAHD1, TADA2A, NR6A1, CSNK1G1, GIPR, FOLR1, RPAP1, TBC1D29P, TMED9, NPR1, EEF1B2, ATP10A, BAX, STK4, LRRC8D, SLC2A5, RPL29,
NDUFAF1, CYP11A1, ACTB, SRY, RPL3, KHDRBS2, XPC, ZFAND3, ESRRA, GLI3, KCNAB2, EHBP1, RPS27L, ONECUT1, CBX2, PTGS1, VAPB, CDC14A, SSNA1, SPON1, SIGMAR1, FDXR, TSBP1, SPG11, PADI3,
LAMTOR2, EMC2, RABAC1, IKZF3, KPNB1, TNFRSF17, AHNAK2, WDR91, SPG21, CD47, TYRO3, HSD3B2, DHCR24, DKKL1, RPRD1A, CCNG1, PLEKHA4, CDK5R2, CCKBR, CSDC2, TUBG1, MFGE8, LNPEP, NQO2, LILRA4,
MUC16, NECTIN1, HLA-E, ATG3, BIRC7, LOXL1, TMA7, TCP11, ADGRE3, PTENP1, SRP14, ADISSP, FANCE, ARMC7, RRAS2, RXRA, CDC42EP4, ADAR, KLK6, PAFAH1B3, TESPA1, DCTD, TRIM22, GFRA4, RASGRP3,
WNK1, EHD4, SKIC3, CST2, ADGRG1, LILRA3, CMAHP, HLA-DRB1, SP140, HCN2, KLK7, MAB21L4, FAM120A, PLXNC1, CLIC4, SLC9A7, ADAM29, FBXO24, USP32, SRM, ANKRD53, BCAT2, CLDN16, DOCK2, ADNP,
WNT7A, RGS20, RHOA, WASHC5, FBXW11, LIMK2, STOM, LARP1, ITPR2, RDH8, ACAA2, RSF1, ZNF814, RBM15B, PRMT2IP, CCNA1, MYDGF, BMPR2, SEMA3B, SLC22A8, PGM1, IFRD2, ZNF350, KLK8, SOX10,
PRND, GFRA3, TMED10, TLR7, LRFN3, GCDH, UBTD1, ATP5PD, MRPL33, CYB561, PLPPR4, CLDN9, FAM30A, TMPRSS5, OSBPL9, FLNA, RAC2, ZFTRAF1, CCL27, DMAC2, SLC35F6, SLC13A3, PSMB8, GPR4, SERF2,
AOX1, CYP19A1, NDST1, ALPP, ACRV1, ENTREP3, VPS13B, MGAT3, LSP1, DPP4, CATSPERZ, EPPK1, LSM2, VWA8, ANKS1B, NHEJ1, ATF7IP, CALM3, SOX3, CDKN2A, OXT, HTR1F, CNTN6, FEV, FUT1,
CFAP70, TRPC6, CSNK2A1, NSD1, FKBP2, FUT8, PGAP4, ALDH3B1, ZNF106, SLC7A1, SETDB1, HEATR6, CYP17A1, EXTL3, CDKN1A, NPR3, CALB1, STX11, REXO5
